# GNPTAB

Organism: Homo sapiens
Source: Harmonizome dataset LINCS L1000 CMAP CRISPR Knockout Consensus Signatures
Set type: gene perturbation
Association: gene-gene associations by differential expression of gene A following perturbation of gene B
Measurement: gene expression by L1000 assay

N-acetylglucosamine-1-phosphate transferase, alpha and beta subunits. This gene encodes two of three subunit types of the membrane-bound enzyme N-acetylglucosamine-1-phosphotransferase, a heterohexameric complex composed of two alpha, two beta, and two gamma subunits. The encoded protein is proteolytically cleaved at the Lys928-Asp929 bond to yield mature alpha and beta polypeptides while the gamma subunits are the product of a distinct gene (GeneID 84572). In the Golgi apparatus, the heterohexameric complex catalyzes the first step in the synthesis of mannose 6-phosphate recognition markers on certain oligosaccharides of newly synthesized lysosomal enzymes. These recognition markers are essential for appropriate trafficking of lysosomal enzymes. Mutations in this gene have been associated with both mucolipidosis II and mucolipidosis IIIA.[provided by RefSeq, May 2010] (NCBI Entrez Gene Database, 79158)

Increased expression (250):
CXCL8, FABP5, EIF1AY, RARRES1, FAR2, GNAS, STOM, CEACAM5, SFRP1, FABP7, NEBL, CA2, RPS4Y1, ABCG2, KDM5D, NT5E, HMGCS1, PTHLH, MAB21L2, BMP7, AREG, AOC1, FCGBP, PTPRN2, HSPD1,
DDX3Y, BBOX1, PI3, TGFBR2, KLF4, LYN, S100A8, S100A9, ESRP1, LEFTY1, CXCL12, IL17RB, AZIN1, XPO7, EDN3, LAMP3, ANXA1, RGCC, NPM1, CDH1, DAXX, FIS1, GABRP, SMAGP, SPRR3,
NRN1, TMT1A, COBL, HSPA2, EIF2S3, IGFBP5, LXN, ZFP36L2, MMP1, RNASET2, DSG3, CXADR, ASCL1, SYT1, ABLIM1, CLDN8, RCAN1, APOLD1, CRYAB, CKS2, OPHN1, MGP, TCN1, AK4, PITX3,
KLK10, DMAC2L, AQP3, ADAMTS5, DOK5, RGS5, SLC2A3, TFF3, TFDP1, ARHGEF6, PRNP, RBBP4, PROM1, OXTR, SERPINB5, FXR1, ZBTB10, MLF1, SCD5, GPM6B, ALDH5A1, CCNG1, OAT, EPCAM, EXOC5,
CHGB, KCNJ16, SAT1, AQP4, GNA13, SH3YL1, SLC12A2, RPL14, GNAQ, RPS26, RNF125, FAM107A, SLC6A14, AHCY, DHRS9, DDX11, TSPYL5, SATB2, IGFBP2, PADI2, MRPS33, OSBPL1A, CLCA4, MT1E, CYBA,
HSP90AA1, NTRK2, MYBPC1, CARMIL1, TFF1, GRB7, PRRG1, CEACAM1, COX4I1, MFAP5, CXCL5, PRKCQ, NDRG2, GLDC, PCSK5, FOXG1, RASSF2, AGTR1, NOLC1, S100P, SPARC, CNTN1, PNMA8A, GALNT12, IMPDH2,
TRIM22, GSN, TSPAN1, SNCA, FZD3, MUC2, CXCL1, TPK1, SSR3, OSTF1, PABPC4, GABPB1, S100A10, KCTD12, TRIM9, PLAT, FXYD3, HIPK3, SAMD4A, MT1M, AGPS, FYB1, UGCG, RPL36, NOL4,
CRABP1, TGFBR3, SLC4A4, C3, IFIT1, BHLHE41, RPL36AL, IFI27, ARID4A, CSNK1A1, SLC27A2, PEG3, PTPRZ1, TOMM20, TCTN1, SCGB2A2, PAMR1, MCL1, KBTBD11, TMEFF1, CTNNA2, MGAT4A, SPINK4, ACSL6, KRT6A,
ACYP2, MX1, TYRP1, SERPINA3, FGF13, FGFBP1, RAB8B, EDEM3, AKAP12, MT1F, ELOVL2, MAN1A1, IPO7, KCNJ2, PLGRKT, SCAMP1, MAFB, NETO2, ITGB3, PPBP, EMP1, CDH2, CPVL, AQP1, ASRGL1,
GREB1, ABHD17B, EFCAB14, PLP1, SPRR1B, SPA17, GALNT3, EIF3F, SELENOP, USP9Y, B3GALNT1, PGAP3, SLC17A5, UQCRB, AMACR, DLST, SEMA5A, KLF6, ZBTB16, SLC39A9, ZNF165, ATP1B2, IL33, HMBOX1, HOPX

Decreased expression (248):
CXCL9, CD40, MMP2, AURKB, DNAJA3, TGFB1, XIC, JCHAIN, HS2ST1, EXT1, BST2, ZEB1, TRIB3, LRRC15, ARNT2, PAFAH1B1, PLEKHM1, SKIC2, LUM, PLXNB2, MN1, CXCL10, PMP22, GLS, PLD3,
ELN, TIMM17B, TYMP, CRISPLD2, CHKB, NXN, ORC1, BGN, COMP, NVL, COL9A2, MLPH, SSBP2, TENT4A, CYTH1, PDLIM7, ALDH2, SIRT3, FZD2, NNMT, FBLN1, COL16A1, TENM3, RHOBTB3, TPSAB1,
GNA11, PPP1R3C, KRT17, TNS3, IFI30, COL5A1, VPS72, MEIS2, RXRA, IL32, DSE, CERK, BRD4, MFAP2, SOCS1, CXCL11, NIT1, SLC38A1, PGGHG, ULK1, DLGAP4, NFIC, TUBA4A, MAPK8IP3, CDC34,
L1CAM, PACSIN2, ACTN4, DMXL2, CCL2, ITPR3, RCAN2, TES, UBR4, PSMF1, PMM2, NSMF, RBCK1, PRPF3, IDO1, LUC7L3, GNAO1, CRIP2, KRT7, IGHMBP2, AIM2, EOLA1, EIF3B, RRBP1, SRD5A1,
MAEA, SDC4, ID1, LDOC1, RERE, EOLA2, CCND1, GBP1, COL11A1, BMI1, MGRN1, SNX7, SPANXD, NBL1, G0S2, ATP2A3, DGS2, AZGP1, CREB1, BSG, PCGF3, GALE, CKAP4, BTK, NOTCH2,
TMEM165, ABCB6, ACADVL, ALDOA, TARDBP, DVL1, CTSA, ATG4B, AKAP8L, SLIT2, SHMT2, GDI1, AKR7A3, PDE4A, LTBP2, P3H2, PCP4, MIOS, CST4, SLC29A1, FLNA, COL6A2, KDM6A, CALML5, DICER1,
FGG, NEFH, APOBEC3B, PIEZO1, NFKBIE, THOC6, RARRES2, ATG101, C1QA, TMEM158, ANKRD10, UBA1, TUFT1, NUMA1, SERTAD2, SDF4, CCL19, CDA, KANK2, PLEKHM2, HLA-DPA1, RARA, ASNS, MEST, NADK,
SMC1A, ADIPOR2, CDC42BPB, ZBED5, CPTP, ITGA8, ADSL, EPHX1, OS9, FNDC3A, DAPK1, ENO1, TNFAIP2, AKR7A2, TK1, MTA1, GGA1, FBXO7, FAAP100, ABCF3, RTL8A, SF3B4, PNPLA6, EML3, LOXL2,
TMPRSS4, SMARCA4, CCNL2, NBPF10, TSC2, ABCD1, SBNO2, LYPD1, NUCB1, CST2, METRN, MAGEA3, AMIGO2, PTBP1, UBP1, PLXNC1, BANP, PIEZO2, HSPB1, SRM, LAPTM4B, PON3, OBSL1, MED13, NCOR2,
PLEC, CTH, BCAT2, MRPS12, FSD1, AKT1, PEX2, CCL5, SPEN, IPO9, PI4KA, TFAP2A, MAP3K3, TNFRSF4, NPC1, ACTC1, S100A4, LOXL1, EXOC7, CD74, EDRF1, SPRY1, REC8

Link: https://ncbi.nlm.nih.gov/gene/79158
